CRCGN008_HEPG2_24H:D23
Homo sapiens, Harmonizome dataset Carcinogenome Chemical Perturbation Carcinogenicity Signatures

citral 2.54 um perturbation at 24 h in HEPG2 (Carcinogenome)

Set type: small molecule perturbation
Association: gene-small molecule perturbation associations by differential expression of gene following small molecule perturbation
Measurement: gene expression by L1000 assay

Increased expression (35):
NUDT9, MLLT11, PPP1R13B, CHMP6, LCN2, P4HTM, PPARG, NOL3, RRS1, CCNA1, ZFP36, TIAM1, GPER1, ADAT1, JADE2, PTK2, KIF20A, HLA-DRA, MAPKAPK5, RPA3, GPATCH8, NMU, KLHL9, PSMB8, CYCS,
AXIN1, DDX42, SCYL3, KCNE4, CDC45, EPHA3, TLR4, JCAD, CRTAP, SHC1

Decreased expression (23):
- TSPAN4 (tetraspanin 4)
- SLC35F2 (solute carrier family 35 member F2)
- CCNB2 (cyclin B2)
- HLA-DMA (major histocompatibility complex, class II, DM alpha)
- FASTKD5 (FASTK mitochondrial RNA regulator 5)
- GNAS (GNAS complex locus)
- TLCD3A (TLC domain containing 3A)
- FBXL12 (F-box and leucine rich repeat protein 12)
- RNF167 (ring finger protein 167)
- MAPK13 (mitogen-activated protein kinase 13)
- TLE1 (TLE family member 1, transcriptional corepressor)
- DDX3Y (DEAD-box helicase 3 Y-linked)
- OXA1L (OXA1L mitochondrial inner membrane insertase)
- PDZD2 (PDZ domain containing 2)
- PLA2G15 (phospholipase A2 group XV)
- ST6GALNAC2 (ST6 N-acetylgalactosaminide alpha-2,6-sialyltransferase 2)
- REEP5 (receptor accessory protein 5)
- FUCA1 (alpha-L-fucosidase 1)
- IER3 (immediate early response 3)
- CDC25B (cell division cycle 25B)
- BMP4 (bone morphogenetic protein 4)
- VCP (valosin containing protein)
- DCK (deoxycytidine kinase)
